# Idarubicin (hydrochloride)_C-33 A

Organism: Homo sapiens
Source: Harmonizome dataset Tahoe Therapeutics Tahoe 100M Perturbation Atlas
Set type: drug perturbation
Association: gene-drug perturbation associations by differential expression of gene following drug perturbation
Measurement: gene expression by RNA-seq

Idarubicin (hydrochloride) perturbation in C-33 A cell line (Tahoe Therapeutics)

Increased expression (100):
PABPC1 WNK1 KMT2C NCOR1 UBAP2 SRSF4 EIF4G3 SYNE2 HNRNPC PRRC2C CENPF ARIH1 EEF1A1 HUWE1 POLR2A RPS6 PNN JMJD1C RCOR1 PCBP2 MACF1 IMMP2L RERE RPS2 COL5A2
SIK3 DST TRIP12 ZNF608 MLLT10 BPTF SRRM1 CSNK1G1 BCLAF1 SOX5 TPM3 BRD4 RALGAPA1 AGAP1 LRP6 PGAM4 RBFOX2 CAPZB GPBP1 AUTS2 FNBP1 JARID2 EEF2 KTN1 ERC1
WLS SLIT2 NFAT5 BBX PDS5A ZRANB3 JUN PHLPP1 TCF12 SETD5 PCM1 KDM6A CDK13 MKI67 HELLS ZCCHC7 NBEAL1 ATXN2 MMS22L APLP2 HSPA8 IGF2BP2 IGF2BP3 ZNF609 EXOC4
CDC42BPA AKAP12 SETD2 KDM2A ASXL2 SSH2 TOB2 RANBP17 N4BP2L2 PAPOLA ATXN7 PHF21A GOLGB1 MED13 KMT2E ANKS1B HP1BP3 TTC28 ESYT2 SRPK2 NRDC GYS1 BNIP3 POLR2B SYAP1

Decreased expression (100):
- NPAS3 (neuronal PAS domain protein 3)
- SEMA3D (semaphorin 3D)
- IFI6 (interferon alpha inducible protein 6)
- GAPDH (glyceraldehyde-3-phosphate dehydrogenase)
- ACTG1 (actin gamma 1)
- HSP90B1 (heat shock protein 90 beta family member 1)
- SCD (stearoyl-CoA desaturase)
- GBE1 (1,4-alpha-glucan branching enzyme 1)
- RPS24 (ribosomal protein S24)
- ADGRG6 (adhesion G protein-coupled receptor G6)
- RAD51B (RAD51 paralog B)
- CTNNA3 (catenin alpha 3)
- VDAC1 (voltage dependent anion channel 1)
- RPL11 (ribosomal protein L11)
- TENM3 (teneurin transmembrane protein 3)
- STAT1 (signal transducer and activator of transcription 1)
- SHROOM3 (shroom family member 3)
- NR2F1 (nuclear receptor subfamily 2 group F member 1)
- LDHA (lactate dehydrogenase A)
- H1-0 (H1.0 linker histone)
- RPS8 (ribosomal protein S8)
- HNRNPA2B1 (heterogeneous nuclear ribonucleoprotein A2/B1)
- KDM3A (lysine demethylase 3A)
- PGK1 (phosphoglycerate kinase 1)
- B2M (beta-2-microglobulin)
- TPT1 (tumor protein, translationally-controlled 1)
- HSPA5 (heat shock protein family A (Hsp70) member 5)
- RPLP0 (ribosomal protein lateral stalk subunit P0)
- ITGB1 (integrin subunit beta 1)
- RPS4X (ribosomal protein S4 X-linked)
- RPL26 (ribosomal protein L26)
- RPL34 (ribosomal protein L34)
- APBB2 (amyloid beta precursor protein binding family B member 2)
- ZNF217 (zinc finger protein 217)
- LOC112694756 (uncharaterized LOC112694756)
- TMSB10 (thymosin beta 10)
- DDX3X (DEAD-box helicase 3 X-linked)
- RPL31 (ribosomal protein L31)
- CADM2 (cell adhesion molecule 2)
- WDR45B (WD repeat domain 45B)
- GRID2 (glutamate ionotropic receptor delta type subunit 2)
- FAM162A (family with sequence similarity 162 member A)
- DDX17 (DEAD-box helicase 17)
- MARCHF6 (membrane associated ring-CH-type finger 6)
- CTNNA2 (catenin alpha 2)
- GJA1 (gap junction protein alpha 1)
- MYL12B (myosin light chain 12B)
- PUM2 (pumilio RNA binding family member 2)
- RPL35A (ribosomal protein L35a)
- ARB2A (ARB2 cotranscriptional regulator A)
- NAP1L1 (nucleosome assembly protein 1 like 1)
- NR5A2 (nuclear receptor subfamily 5 group A member 2)
- ISG15 (ISG15 ubiquitin like modifier)
- ENO1 (enolase 1)
- ZFP36L1 (ZFP36 like 1 zinc finger CCCH-type)
- ANXA2 (annexin A2)
- RPL23 (ribosomal protein L23)
- KPNB1 (karyopherin subunit beta 1)
- HNRNPH1 (heterogeneous nuclear ribonucleoprotein H1)
- HNRNPU (heterogeneous nuclear ribonucleoprotein U)
- MYL12A (myosin light chain 12A)
- SLC25A36 (solute carrier family 25 member 36)
- RPS3 (ribosomal protein S3)
- RPLP1 (ribosomal protein lateral stalk subunit P1)
- SSB (small RNA binding exonuclease protection factor La)
- ERO1A (endoplasmic reticulum oxidoreductase 1 alpha)
- RPL38 (ribosomal protein L38)
- MAP3K14 (mitogen-activated protein kinase kinase kinase 14)
- RPL37A (ribosomal protein L37a)
- PNRC1 (proline rich nuclear receptor coactivator 1)
- TXNRD1 (thioredoxin reductase 1)
- CDH18 (cadherin 18)
- MT2A (metallothionein 2A)
- ZNF770 (zinc finger protein 770)
- EFNA5 (ephrin A5)
- LMAN1 (lectin, mannose binding 1)
- HACE1 (HECT domain and ankyrin repeat containing E3 ubiquitin protein ligase 1)
- ARHGEF10 (Rho guanine nucleotide exchange factor 10)
- SLC2A3 (solute carrier family 2 member 3)
- XPO7 (exportin 7)
- RSL1D1 (ribosomal L1 domain containing 1)
- RPL9 (ribosomal protein L9)
- HMGB1 (high mobility group box 1)
- PTMA (prothymosin alpha)
- SLF1 (SMC5/6 complex localization factor 1)
- RPS27A (ribosomal protein S27a)
- RPL36 (ribosomal protein L36)
- RPS19 (ribosomal protein S19)
- SEPTIN7 (septin 7)
- RAD21 (RAD21 cohesin complex component)
- CCNI (cyclin I)
- RPS28 (ribosomal protein S28)
- HNRNPD (heterogeneous nuclear ribonucleoprotein D)
- ZNF33A (zinc finger protein 33A)
- SOX2 (SRY-box transcription factor 2)
- HSP90AA1 (heat shock protein 90 alpha family class A member 1)
- RPS29 (ribosomal protein S29)
- HLA-C (major histocompatibility complex, class I, C)
- CAVIN1 (caveolae associated protein 1)
- PDE4D (phosphodiesterase 4D)
